Organism: Mus musculus
Source: Enrichr library HDSigDB Mouse 2021
Set type: gene signatures collected for Huntington's disease research
Resource: https://www.hdinhd.org/

Genes (176):
Olig1, Ccdc43, Pop5, Arpp21, Mydgf, Ppil6, Zscan18, Apool, Gpr137, Ginm1, Clec14a, Adamts1, Nudt16l1, Sipa1l2, Krt10, Snx1, Brd4, Id1, Srp19, Runx1t1, Clcc1, Id3, Ifitm1, Fkbp2, Igbp1,
Arf3, Actc1, Klhl28, Angptl2, Bex6, Rgs16, Ppp2r2b, Pfkp, Oaz2, Efcab7, Scin, Cdc42bpb, Fbln1, Ccdc8, Mtcp1, Sdf2l1, Sh3bgrl3, Hnrnpr, Idh3b, Ppp1r14c, Sco1, Kctd12, Baz1a, Clec11a, Tmem9,
Atg3, Ppp1r18, Aph1a, Nol12, Paip2, Sugp2, Slc8a3, Frmd3, Lrp4, Nup93, Prmt6, Ets2, Hspa5, Ppargc1b, Arsa, Vps37b, Magoh, Ctsz, Agap1, AW551984, Igf2, Zfp91, Fst, Dll1, Id2,
Csk, Dpy19l1, Gimap7, Arhgap24, Foxc1, Hsph1, Cd34, Glud1, Fscn1, Tcea2, Gimap3, Cmas, Frmd8, Dtnbp1, Cbx4, Adprhl1, Tnik, Crip2, Atp2a2, Camk2b, Plpp3, Igfbp4, Sorbs1, Osbpl2, Filip1l,
Usp16, Zrsr2-ps1, Tecpr1, Casp4, Lyplal1, Actn1, Eef1a1, Hmgb2, Tgfbrap1, Ifitm2, Ptpn1, Ppig, Dnaaf5, Ldoc1, Pnck, Grb2, Cracdl, Dstn, Arpc3, Gclm, Sugt1, Jag2, Psmd10, Lrpap1, Pnmt,
Uchl3, Sorbs2, Kank2, Ubap2l, Sox17, Msi2, Siae, Spry2, Uck2, Armcx1, Tnfrsf12a, Cdkn1a, Mrpl32, Lypla1, Cbr1, Ahdc1, Josd2, Jam3, Prkar1a, Cstb, Chfr, Hcfc1r1, Pygb, Ccn1, Pkm,
Cfhr4, Hacd3, Cd82, Smad9, Rock1, Mpdz, Mpv17, Mybph, Tnfrsf19, Grn, Rgs2, Phlda3, Fam98c, Tmie, Prepl, Schip1, Hspa2, Tsg101, Ube2h, Galnt11, Lgmn, Clip1, Rtl6, Igfn1, Ndn,
Gsn

Gene set: Genes Up-Regulated In Myotonic Dystrophy 2 Markers In Human Vastus Lateralis GSE45331
Study: GSE45331
